Psap KO mouse GSE8307 sample 2492
Mus musculus, Enrichr library Gene Perturbations from GEO

Study: GSE8307
Set type: genes differentially expressed after knockdown, knockout, mutation or overexpression of the named gene
Resource: http://www.ncbi.nlm.nih.gov/geo/

Up-regulated or higher (390):
Tspan7, Rtn4, Nsfl1c, Gad1, Ubb-ps, Rhoq, Bnip3, Atp6v0d1, Myl12b, Prkar1b, Ndrg4, Camk2g, Dnm1, Laptm4b, Syt11, Spryd3, Stmn4, 2900097C17RIK, Agt, Ctsd, Psmd14, Hacd3, Skp1, Plpp3, Arl6ip1,
Sars1, Cadps, Actr2, Atp1b2, Ptgds, Nsg2, Cpne6, Rpl11, Sqstm1, Gja1, Gabra1, Glyr1, Tmsb10, BC094435, Cd9, Uchl1, Scg5, Dync1li2, Eif4a1, Aplp2, Cmpk1, Map1lc3b, Slc22a17, Chn1, Ttc3,
Trim37, Gm2710, Magee1, Coxfa4, Cmip, Apba2, Got1, Capza2, Nptx1, Dmxl2, Hsbp1, Enpp5, Nbr1, Cd81, Chchd10, Eml2, Dstn, Eif5, Sgtb, Nap1l5, Egr1, Klhl9, Kifc2, Ddx3x, Serpine2,
Eno2, Ranbp1, Atp1b3, Ntsr2, Snap47, Ctsb, Atp1b1, Nefm, Cadm4, Vps35, Syp, Taf9-ps, C4b, Serinc1, Hexb, Pdha1, Gprasp1, Acat2, Rab6a, Gprasp2, Cmas, Dusp1, Laptm4a, Rab3a, Ndfip1,
Rnf5, Cltc, Cox7a2l, Tprg1l, Mapk1, G3bp2, Hars1, Aldh6a1, Pcbp1, Gpi1, Mapre2, Rrp1, Nedd4, Slc17a6, Tagln3, Serpina3n, Prxl2a, Rnf14, Rpl3, Tspan3, Atp6v1a, Dzank1, Napb, Sv2b, LOC630855,
Fos, Insig1, Rtl8a, Slc24a3, Calb2, Cirbp, Prepl, Rnf227, Atp2a2, Snrpn, Omg, Gaa, Pcnp, Eif3c, B830032F12, Psmc5, Olfm1, Prkar1a, Celf4, Zwint, Gucy1b1, Hspd1, Ndrg3, Rnf145, Map7d2,
Gas5, Mrfap1, Cbx6, Zcchc12, Pkm, Stxbp1, Rpl14-ps1, Atp6v1c1, Hpca, Nckap1, Zbtb18, Hpf1, C1qa, Dnm1l, Klf9, Ubc, Gm4076, Rtn3, 1500011B03Rik, A830039N20Rik, Apoe, Slc38a1, Gjb6, C1qb, Prdx5,
Mlf2, RAB1, Atp5f1c, Enc1, GM20253, Prnp, Rtl8c, Serpini1, Ywhaz, Eif4a2, Dynll2, Smim48, Pgk1, Nap1l2, Atp5mk, Morf4l2, Hspa8, Calm2, S100b, Hnrnpu, Negr1, Atp6v0a1, Dnajc8, Nsf, Ociad1,
Nrn1, Kifap3, Ptma, Ywhab, Trappc3, Ctsl, Stmn2, Dnaja1, Lamp5, Hsp90b1, Gng3, Tyrobp, Cct2, Clta, Scarb2, Snap25, Clstn1, Cstf2t, Atp6v1d, Mdh1, Gm13430, Aco2, Vdac3, Nptn, Gap43,
Hnrnpk, Itm2b, Rab7, Map2k1, Ldhb, Slc25a4, Fdft1, Snx17, Ftl2-ps, Dpysl2, Sparc, Akap11, Ghitm, Syt1, Vsnl1, Arpc3, Resp18, Trappc6b, Rcn2, Asah1, Tmem59l, Tceal3, Sgk1, Morf4l1, Gabbr1,
Ndn, Rhob, Ywhae, Ttr, Grn, Gm8225, Atp6ap1, Npc2, Ywhah, Bex1, Ctss, Pcyox1, Dner, Psmc4, Slc30a9, Ctsz, Dctn2, Ncdn, Arl6ip5, Smdt1, Pgrmc1, Slc12a5, Bhlhb9, Atp5f1a, Zcchc18,
Ankrd46, Pgam1, Saraf, Rpl7a, Ppme1, Ypel3, Tspyl4, Itm2c, Atl1, Rab2a, Hsp90aa1, Paip2, Rbbp7, Fam107a, Slc4a10, Rapgef2, Nfkbia, Mapk10, Nars1, Tmem130, Maged1, Gfap, Lgmn, Rgs4, Lamp1,
Scamp1, Lamp2, Ndufa8, Rpl4, Atp1a2, C1qbp, Psmb7, Ftl1, Clu, Nsg1, Cct6a, Rtn1, Cend1, Cntn1, Ppp3ca, Eid1, Atp6v1e1, Vdac1, Tuba4a, Selenop, Kifbp, Iscu, Tceal9, Prpf19, Kcnk1,
Hmgb1, Morf4l1-ps1, Hnrnph2, Arl3, Chgb, Pcp4, Gm5526, Rab5a, Pla2g7, Pnma8a, C1qc, Prkacb, Pja2, Gdi2, Htra1, B2m, Haghl, Atp6v1b2, Atp6ap2, Uqcrc1, Rcan2, Wasf1, Srsf5, Rbm3, Pfkm,
Scg2, Gcsh, Pnma8b, Csde1, Cap1, Mtpn, Tmx4, Cpe, Vcp, Prxl2b, Klc1, Brinp1, Cdc50a, Mef2c, Ddx5, GM19420, Rraga, Rac1, Ube2e1, Mt2, Dnajc7, Gabarapl1, Itih3, Scg3, Ppp2ca,
Ahi1, Bex3, Bex2, Pcna, Smim14, Tmed2, Isca1, Atp1a1, Arf1, Vip, Rnase4, Dync1i1, Grina, Ppp3r1, Wdr7

Down-regulated or lower (210):
Actb, Actg1, Adcy1, Adgrb2, Ago2, Akr1a1, Aplp1, Arhgap33, Arhgdia, Atp1a3, Atp5f1e, Atp5mc3, Atp5me, Atp5mj, Atp5pd, Atp5po, Bsg, Cacnb3, Camta2, Ccni, Cdk2ap1, Cep170b, Chchd1, Chchd2, Cldn11,
Cmtm5, Cnih2, Cox5a, Cox5b, Cox6b1, Cox7a2, Cplx2, Crip2, Daam1, Dact3, Dad1, Ddn, Dennd5a, Dgkz, Dlgap3, Dynll1, Dynlrb1, Eef1b2, Eef2, Eif3i, Elob, Ero1a, Fa2h, Fabp5, Fabp7,
Fam81a, Fbxl16, Fbxo41, Gapdh, Gltp, Cycs, Gm10268, Gm10293, Gm10335, Gm10709, Gm12191, Gm12508, Gm16409, Gm3150, GM3601, Gm5805, Gm6402, Gm6788, Gm9790, Gng13, Gng7, Golga7, Gpr137, Grik5, Gsn,
Gstp1, H2ac23, Hba-a2, Hbb-b1, Hdac5, Hnrnpab, Igsf21, Iqsec3, Jph4, Lasp1, LOC100048552, LOC100503055, Map1lc3a, Marcksl1, Mcf2l, Mobp, Mog, Mrps16, Mag, Psap, Myl6, Ndrg2, Ndufa1, Ndufa11, Ndufa13,
Ndufa3, Ndufb10, Ndufb11, Ndufb6, Ndufb8, Ndufb9, Ndufs8, Ndufv3, Nfix, Nherf1, Nnat, Arc, Cnp, Nrsn1, Nsmf, Oaz1, Oaz1-ps, Olig1, Pcbp2, Pcbp4, Pitpnm1, Pld3, Plekhb1, Pltp, Polr2i,
Polr2k, Polr2l, Ppp1r3c, Mbp, Psd, Rasd2, Rasl10b, Cck, Rnf187, Romo1, Rph3a, Rpl10, Rpl10a, Rpl17-ps9, Rpl18a, Rpl19, Rpl22l1, Rpl23a, Rpl26, Rpl27, Rpl27a, Rpl28, Rpl31-ps12, Rpl31-ps17, Rpl35,
Rpl37rt, Rpl38, Rpl39-ps1, Rpl41, Rpl9, Rplp0, Rplp1, Rplp2, Rps10, Rps11, Rps12, Rps15, Rps15a, Rps16-ps2, Rps18, Rps18-ps6, Rps19, Rps20, Rps24, Rps26, Rps27a, Rps27rt, Rps28, Rps29, Rps5,
Rps6-ps4, S100a16, Sec61g, Septin5, Shank3, Shc3, Slc25a23, Snph, Snrpe, Snrpg, Sparcl1, Sptbn2, Ssbp4, Strn4, Taldo1, Tcl1b3, Tma7, Tmcc2, Tmem151b, Tmsb4x, Tns3, Tpt1, Traf3, Trf, Trp53inp2,
Tuba1a, Tuba1b, Tubb2b, Tubb4a, Uba52, Ugt8a, Uqcc2, Uqcrb, Vamp2, Zmiz2
